Gene set: Preterm Infants Bronchopulmonary Dysplasia GSE125873 1
Species: Homo sapiens
Database: Enrichr library RNAseq Automatic GEO Signatures Human
Study: GSE125873
Set type: genes differentially expressed between conditions of a GEO RNA-seq study

Up-regulated or higher (250):
ABCB6, ABHD5, AC006509.7, AC090498.1, ADI1, AFAP1L2, AKAP19, AKIRIN2, ANKRD33B, AP3B2, AP3S1, AQP10, ARID3A, ARID3B, ARRDC2, ASAP3, ASIC4, ATF4, ATF5, ATG4D, ATP1B1, ATP5ME, B3GNT8, B4GALT3, BBC3,
BEX1, BNIP3, BUD31, C1orf116, C5AR2, CARD6, CBFA2T2, CCDC124, CCND3, CD109, CDC42EP4, CENPBD2P, CIDECP1, CITED2, CKS2, CMB9-22P13.1, CMTM5, CMYA5, CNST, COL24A1, COX20, CREB3L1, CREBRF, CRTC2, CWC25,
DAAM1, DAD1, DBN1, DEDD2, DEPP1, DLK1, DNAJB9, DNM3, EDIL3, EGF, EGFL7, EGLN3, ELF3, EMC3-AS1, EMILIN1, EPM2A, ERAL1, ESAM, EXOC3L2, FAM89B, FAT4, FGF23, FILIP1L, FKBP4, FKBPL,
FLT1, FRMD4B, FTH1P2, FTL, GABRE, GADD45G, GAPDH, GCNA, GET4, GJA4, GOLGA6L5P, GP6, GPNMB, GRB10, GRIP2, GTF2B, GULP1, H2AC25, H2BC11, HBP1, HCN2, HIF3A, HMGA1, HMOX1, HSBP1L1,
HSPA1B, HSPA4L, ICA1L, ICAM4, IGF2BP1, IL1R1, IL1R2, ING2, IRF2BPL, IRS2, ITGA9, ITGB4, JMJD6, KALRN, KANSL1L, KBTBD2, KCNT2, KLHL21, LDB1, LIPH, LMNA, LPAR6, LRP12, LTBP1, LY6G6F,
MACO1, MAFG, MAP1A, MCAM, MCU, MEA1, MED12L, MEIS1, MEPCE, MEX3B, MGAT4B, MINDY4, MITF, MOSPD3, MPL, MPO, MPST, MRPL22, MRPS17P1, MTSS2, MUC17, MYLIP, NAPG, NDUFV2, NEIL2,
NET1, NFYC, NOP10, NOTO, NPM1P40, NRARP, NSUN7, ORAI3, P2RX1, P2RY1, PBX2, PCSK6, PEAR1, PER1, PET100, PHF23, PKHD1L1, PLCB4, PNKD, PNO1, PPP1R15A, PRR14, PRRT3, PRTN3, PSG2,
RASL11A, RBPMS2, RELN, RETN, RNASEK, RNF145, RP11-1109M24.13, RP11-211G3.2, RP11-215P8.1, RP11-974F13.5, RPL21P120, RPL23A, RPL24, RPL32P29, RPL38, RPL7, RPLP1, RPS25, RUNX1T1, RYBP, SAFB, SAMD14, SEPTIN5, SERPINE1, SERTAD3,
SHB, SLC10A3, SLC24A3, SLC38A2, SLC9A1, SLU7, SMTN, SNAI1, SNX8, SOCS2, SP6, SPMIP5, SPRY1, SPTBN4, STON2, STRN4, STX1A, SYTL4, TCHH, TG, TGFB1I1, TGIF1, TIAM2, TIMP3, TMUB1,
TPM2, TRPC6, TSC22D2, TSC22D3, TTLL7, TUBA4A, TXNRD1, UBAP1, UBE2M, UNC5A, UQCR10, WIPF2, WTAP, YTHDC1, ZBED11, ZBTB34, ZFTA, ZNF175, ZNF277, ZNF302, ZNF385B, ZNF628, ZNF778, ZNRD2, ZPR1

Down-regulated or lower (250):
AC010970.2, ACSL5, AFF3, AP3M1, APOL1, APOL3, APOL6, APPL1, ARAP2, ARHGAP17, ARHGEF3, ATP5MC3, ATPAF2, ATR, B2M, BANK1, BCL11A, BLK, BLNK, BPNT2, BRD7, BST2, BTLA, BTN3A1, BTN3A3,
CAMK2D, CARM1, CCDC50, CCR6, CD180, CD19, CD1C, CD22, CD38, CD72, CD74, CD79A, CD79B, CEP120, CIITA, CLEC2B, CLIP4, CNDP2, COL19A1, COMMD6, CPNE5, CR2, CTD-2245F17.3, CTSO, CX3CR1,
DDB1, DDX60, DTX1, E2F5, EFCAB14, EFR3A, EIF2AK3, EIF3B, EIF4A1, EML4, EPRS1, ERAP1, FAM111A, FCER2, FCRL1, FCRL2, FCRLA, GBP1, GBP4, GBP5, GCH1, GCSAM, GLYATL1B, GNA12, GNG3,
GNPDA2, GNPTAB, GPR183, GUCD1, HBB, HBD, HDAC9, HEATR1, HERC6, HINT3, HIP1R, HIVEP3, HLA-DMA, HLA-DMB, HLA-DOA, HLA-DOB, HLA-DPA1, HLA-DPB1, HLA-DQB1, HLA-DRA, HLA-DRB1, HLA-F, IFI27, IFIH1, IFIT1B,
IFIT3, IGHD, IGHM, IGHV1-18, IGHV1-69-2, IGHV3-11, IGHV3-15, IGHV3-21, IGHV3-23, IGHV3-48, IGHV3-53, IGHV3-73, IGKC, IGKV1-27, IGKV1-5, IGKV2D-29, IGKV3-20, IGLC2, IGLC3, IGLL5, IGLV3-19, IKZF3, IL2RB, IRF4, IRF9,
ISG20, ITFG2, ITGA1, ITGA4, ITGB7, JADE2, JCHAIN, KLHL14, KLRK1, LAX1, LGALS3, LPXN, LRCH1, MALT1, MAP4K1, MARCHF1, MCCC2, MCPH1, MCUB, MEAF6, MEF2C, MFHAS1, MIA3, MS4A1, MTRNR2L11,
NCBP2, NIBAN3, NIPA2, NOP56, OAS1, OAS2, OPN3, OSBPL10, P2RX5, P2RY10, PARP12, PARP14, PAX5, PHACTR1, PHF10, PKNOX2, PLAAT4, PLAC8, PLD4, PLEKHA2, PLEKHG1, PMEPA1, PPM1K, PPP1R11, PPP1R16B,
PPP3CC, PSMB9, PSME1, PSME2, QRSL1, RAB30, RALGPS2, RAN, RANBP10, RBAK, RFX5, RORA, RPIA, RPL13A, RSAD1, RUBCNL, SACK1A, SAMD9, SAMD9L, SCN3A, SEC22B, SEL1L3, SETBP1, SETX, SFRP2,
SH2D1B, SIAE, SKIC3, SLAMF6, SLAMF7, SLC18B1, SLC25A12, SNX29, SP140, SPIB, STAP1, STAT1, SWAP70, TAP1, TAP2, TBC1D9, TCF4, TCL1A, TLR7, TMEM229B, TMEM268, TPD52, TRAK1, TRANK1, TRDC,
TRIM22, TRIM38, TTC14, UBA6, UBE2O, UFL1, USP28, UTP25, UTRN, UVRAG, VPREB3, VPS13C, WDFY1, WDFY4, ZBTB21, ZC3H12D, ZNF12, ZNF275, ZNF318, ZNF41, ZNF615, ZNF671, ZNF845, ZNF860, ZNF92
